# Stat6 KO mouse GSE25088 sample 1160

Organism: Mus musculus
Source: Enrichr library Gene Perturbations from GEO
Set type: genes differentially expressed after knockdown, knockout, mutation or overexpression of the named gene
Resource: http://www.ncbi.nlm.nih.gov/geo/

Up-regulated or higher (389):
4933434P08Rik, Cct8l1, Apobec2, AU022749, Unc5d, Prss54, A830021K08Rik, 4933430N04Rik, LOC102635639, DXErtd242e, 1700057D03Rik, Tigd3, GM16707, C78532, G630055G22Rik, Myf6, 1700018A14Rik, 1700011L22Rik, Trhr2, Gsx1, Gm16982, Kcns1, Mylk4, Gm5463, Six5,
Ctnna2, LOC100047123, Ager, Cyp4x1, 4921523L03Rik, Dact1, Cox7b2, Tmem269, D12Ertd208e, Lrp3, Krtap4-6, Spem1, Gm17501, A330049N07Rik, Fam162b, Tgm6, Dcst2, Fezf2, 4930518J20Rik, Tmco5b, Tmem190, Nova1, Mycn, 5830433D23Rik, Vmn1r49,
Btnl10, Tagln3, Clic3, Il1bos, Rab17, Klhl35, 4933427I22Rik, C030014A21Rik, Rapsn, Pkhd1, Calcoco2, 4932429P19Rik, Dnajc5g, Gdf5, Spata33, Cyp4f18, Pcdh8, Kcnk2, Myot, Trim80, E330027M22Rik, Grhl3, Gm4632, 4930444M15Rik, Cpa1,
4930488N15Rik, Ppp1r1b, Btnl2, AU020745, Liat1, Npffr2, Gsx2, Cd163, 1700018M17Rik, A630023A22Rik, Mycbpap, Olfml2a, 6330405D24Rik, 1810065E05Rik, Ubqlnl, Cmtm2b, Tgm5, Tssk2, 4930474N09Rik, AU015558, Armcx6, Tex55, B230114P17Rik, 0610042E11Rik, Gpr17,
Alpk2, 2410124H12Rik, Zic4, Panct1, 5730492I20RIK, Cst8, Tns2, Hapln4, Tspyl5, Gdpd2, Prrg2, Lyg2, Bdkrb2, Mst1r, AU014965, 2310067E19Rik, Dusp18, Krt7, Tox2, Dzank1, Pts, Gm9564, Usp29, Hes7, Oc90,
AU042410, Pcsk6, Fam171a2, Lrrc4b, Gm15958, D9Ertd12e, Pdcd5-ps, Pcdhb1, Podxl, Slc13a2, Uchl1, LOC552876, Vmn1r53, Tnfrsf17, Zfp30, Trim30b, BC030343, Csn1s2b, Prss56, Krtap8-1, Asb10, Adrb2, Gm10804, 9330177L23RIK, 4930481A15Rik,
Slc51b, Gm15941, C85403, Usp26, Pcdh1, Tmem212, Lman1l, Ephb6, Rgs9bp, Slc4a5, Paqr6, Cyp26a1, 1700009N14Rik, Acbd7, Tg, Bpifa3, C79601, Mcpt8, 3300002A11Rik, Cfap96, Nmrk2, Tas1r3, C79657, Rab3b, Fbxo43,
4933404K13Rik, Nrarp, 5730526G10Rik, Egfbp2, Metap1d, 1700034P13Rik, GM10003, Pcyt1b, Frmpd1, Krt19, Samt4, Dennd2b, Lrrc52, Lcn12, 4931412I15Rik, Fcna, Tex44, Fgf20, Rad50, D4Ertd510e, D9Ertd596e, Cabcoco1, AU022052, St6galnac2, Rassf6,
Tmem273, E430016F16Rik, 4932441J04Rik, D3Ertd229e, Adam24, Sec11a, Vmn2r-ps54, D18Ertd169e, D630024D03Rik, Fndc5, Gm7967, Catspere2, Mme, BB031773, Pramel26, Sncg, Foxd3, Chst3, Ccin, A330094K24Rik, 5330431K02Rik, Mug1, 9330185C12Rik, Klk12, Sapcd1,
Tmprss13, AI853502, C79122, LOC102636257, Slc26a4, Mmp7, Flvcr2, 4930444P10Rik, Dqx1, Rbakdn, Calm4, Cdhr3, Ppp1r17, Saxo5, Enkur, Nat8, Sfn, Prima1, 4732490B19Rik, 2410006F04Rik, Hoxb7, Sox14, Tktl2, Krtap2-4, Pcdhb9,
A730062M13Rik, AI463170, Gm9754, Nrl, Nme8, Or10j5, Acsf2, Cga, Apol8, Gbp4, Zfp763, 1700003D09Rik, AU021745, Azgp1, Apela, Fut1, Krt1, Lhx1, Cd4, Frem2, Or14j9, Tat, 9330118I20Rik, Serpina1f, Brinp2,
Olig3, Lypd8, Spdye4a, Il22, Asic3, Gip, Speer4f1, Kel, Csf3, A930002H02Rik, 4933411K16Rik, Efcc1, Ttll9, Vwa2, Depp1, Ndp, Sstr1, Gabrb1, Gas2l2, Hes2, C9, Pttg1, Tubg2, Gm14022, Olig1,
Stpg4, Dok5, Krt33b, C530030P08Rik, Syt2, Sult1c2, AU022746, Cav3, 5930430O07Rik, 2610507I01Rik, 9430027B09Rik, Large1, 4930461C15Rik, Chct1, 4833406M21Rik, Dmrt1, Dnase1, 1700061E18Rik, Gprin2, Wt1, BC048609, Med9os, C78444, Guca2b, Ap1m2,
4933430H16Rik, Lpo, LOC675947, 9330171B17Rik, Xlr3b, Gata3os, AU041480, 9530025H10Rik, Foxp4, Gykl1, Timd5, AU022751, 1810010H24Rik, Sall3, Asic2, Glod5, Slc22a30, 4930487N04Rik, AA763521, Sprn, Tmem247, Dmgdh, Vsig4, Npy2r, Spmap2,
A630014C17Rik, Ucn, Ces2e, Zfp518b, Mepe, Igkv9-120, Tff3, 4930518P08Rik, 4933407G14Rik, Neudnr, Ctrb1, Gjb5, Gm19937, Fshb, Uts2r, Hpgd, 4933416M06Rik, Klhl33, Or10ad1c, 1700113P08Rik, Defa31, 4930442H23Rik, 1700116B05Rik, Gli2, Ccdc198,
Aard, Lce1m, Smok3a, 4933404G15Rik, Arhgef16, 4930516K23Rik, Cilp2, Tmprss11a, Chrna1, 4833405L11Rik, Gm2461, D17Ertd763e, Timd7-ps, 4930503E14Rik

Down-regulated or lower (211):
1110028F18Rik, 1700007J10Rik, 2310014F06Rik, 2610027F03Rik, 2810405F15Rik, 4930402K13Rik, 4930425K24Rik, 4930428O21Rik, 4930504C09Rik, 4930552N02Rik, 4930558K02Rik, 4933416I08Rik, 4933428L12Rik, 4933430A20Rik, 5430402E10Rik, 5430410E06Rik, 9630041G16Rik, AA536887, Ackr3, Actr3b, Acy1, Adm2, Adtrp, Aebp1, AI844685,
Aldh1a2, Apol6, Arg1, Atp10d, Atp1a4, BB086117, BC026513, BC051628, BC068157, Bgn, Bmp1, C030004G16Rik, C130073F10Rik, C6, C76554, C77815, Cacna1s, Capn11, Cavin3, Ccdc14, Ccdc42os, Ccl17, Ccl22, Ccl24, Ccl5,
Ccn1, Ccn2, Ccr7, Cd209d, Cd248, Cdh11, Clmp, Cnn3, Col1a1, Col1a2, Col3a1, Col5a2, Col6a1, Colgalt2, Crlf1, Ctse, Cxcl5, Cyp1b1, Cyp3a44, Cys1, D1Ertd705e, D2Ertd397e, D5Ertd301e, D7Ertd187e, Dcn,
Dkk2, Dpt, E130002L11Rik, Epn3, Ereg, Fam171a1, Fam20a, Fat1, Fbln2, Fbn1, Fgf22, Fgf7, Fkbp10, Fscn1, Fstl1, Gdf3, Ghrl, Gm13075, Gm20083, GM3501, Gpr153, Grem1, Grin2c, H2-Ea, H2-K1,
H2al1e, H60a, Hmx3, Ifna2, Igha, Ighg, Ighg1, Ighg2b, Ighm, Igkv4-72, Igkv6-23, Igkv8-30, Iglc2, Iglv1, Il17b, Il33, Il5ra, Ildr1, Iqcm, Jchain, Klhl30, Klhl41, Klk1b9, Krtap21-1, Krtap3-1,
Krtap4-25, LHFP, Tbx1, LOC101243624, LOC433053, Lox, Loxl1, Lta, Ltbp2, Lzts3, Majin, Mcam, Mgat5b, Mgl2, Mgp, Mlxipl, Mmp23, Mrc2, Mucl1, Myh3, Myl9, Myo7b, Nat1, Nectin3, Nkx3-2,
Nr3c2, Pawr, Pcdha2, Pcolce, Pdcd1, Pdcl2, Pdgfrl, Phldb2, Pi4k2b, Plpp1, Plpp7, Ppp1r3g, Pramel27, Prg4, Prl3d1, Prl8a9, Prss23, Rag2, Retnla, Rhox4e, Rnase2a, Rpl39l, Rpl3l, Rtn1, Ryk,
Scube3, Serpinb2, Serpine1, Serpinf1, Serpinh1, Sp5, Slc22a27, Slc25a31, Slc2a4, Slc39a2, Smco1, Snai2, Sparc, Spmip9, Stat6, Stfa3, Stmn4, Tagln, Tbx15, Tbx18, Tex38, Tex47, Timp1, Tm4sf1, Tmem35a,
Tmem45a, Tmem98, Trim67, Trim72, Ucn2, Vasn, Vgll3, Wdr27, Wdr86, Wfdc5, Ypel4

Study: GSE25088
